Organism: Homo sapiens
Source: Harmonizome dataset Tahoe Therapeutics Tahoe 100M Perturbation Atlas
Set type: drug perturbation
Association: gene-drug perturbation associations by differential expression of gene following drug perturbation
Measurement: gene expression by RNA-seq

Increased expression (100):
FN1, COL6A3, MT2A, FTH1, VEGFA, EEF2, CALR, GAPDH, IGFBP3, CD44, CDH13, ACTG1, B2M, NDRG1, HLA-B, SERPINE1, MYH9, TGFBI, VIM, ADM, SPARC, P4HB, GOLGB1, PPP1R15A, HIVEP2,
PLEC, RPS8, FTL, GBE1, HSP90AA1, IL6, LOXL2, EGFR, TMSB10, CXCL8, HLA-A, ST3GAL1, PLEKHA4, EXT1, NAV1, RPL37A, TMSB4X, IFI6, CTSB, RPS19, SPOCK1, SF3A1, ENO1, ZBTB20, RPL7A,
SRRM2, HSPA8, NKAIN3, RPL19, KCNMA1, YWHAZ, RPL35A, APP, LPP, EIF1, COL6A1, RPS17, SQSTM1, RPL23, EEF1G, RPS6, NOTCH2, HSP90AB1, ITGA11, COL6A2, IFITM3, MYO10, BRD2, RPS12, ENO2,
COL5A1, RPL12, ANKRD12, NFE2L1, RPS3, ASPH, STC1, TPM4, RPL9, NALF1, HDAC9, FLNA, NAV2, RPL28, RND3, CYB5R3, POLR2A, TMED9, RPL3, CALU, SFTPA2, RPN1, RPL8, RPL31, JAG1

Decreased expression (100):
HSPA5 COL1A1 ATP13A3 TIMP3 TRIO SPAG9 ERO1A ZNF292 NAMPT USP3 LOX CANX COL1A2 ELL2 QKI LMAN1 TFG ZFAND3 RLF IER3 FBN1 UBR5 PJA2 HSP90B1 ANXA2
KDM3A CAVIN1 RAD21 SQLE WSB1 PRRC1 MARCHF6 GNB1 HP1BP3 RAB1A ICAM1 IL6ST RASA2 BZW1 GOLGA4 CADM1 COPB2 NPEPPS TFPI FAM162A TMEM39A RHEB PGK1 TM4SF1 ACSL3
RBM39 ERRFI1 RYBP TSC22D2 SEPTIN7 SLC25A36 OGA SEC24A PPP2R2A AP3B1 TOP2B IER3IP1 PTP4A2 KLF7 RBPJ GOLT1B RIPK2 RRBP1 GNL3 DYRK1A HIF1A HYCC1 VAPA NAP1L1 TMEM263
MAP4 CSDE1 TAF1D RBFOX2 PPP1CB S100A6 RNF168 AZIN1 P4HA2 TRAM1 FXR1 ARHGAP35 YME1L1 NFIX ANKRD10 PXDN FOXJ3 HMGB2 TAX1BP1 PTPRJ CLIC4 POSTN GNAI3 SH3GLB1 MKLN1

Gene set: IQ 1_HS-578T
IQ 1 perturbation in HS-578T cell line (Tahoe Therapeutics)
